Organism: Homo sapiens
Source: Enrichr library RummaGEO DrugPerturbations 2025
Set type: genes differentially expressed after treatment with a drug or compound
Resource: https://rummageo.com/

Up-regulated or higher (1079):
SPRYD4 LIPT1 PALM3 ATF7 PLD3 RABGEF1 YJU2B SCAP PNKD STYXL1 HMBOX1 ZSWIM4 STS TAPBP KMT5B ANXA11 RERE STXBP1 ELFN1 CREBRF CERCAM MTURN PLEKHB2 TREX1 BMX
GON4L ISG20 SLC66A2 SULT1C4 IFT70A TCF20 FCGRT PDIA5 BTN3A1 TLCD2 PTPN23 RIPOR1 ZDHHC18 PLA2G15 CNOT12 PIK3IP1 FAM114A1 RRAS RECQL5 PLPP5 GIGYF1 ARHGEF10L NR4A1 BBS12 IL17RA
LTAP1 IPO13 ZNF516 PRXL2A HERPUD1 HPS4 SALL1 FBXO31 SGPL1 HDAC9 NAGPA TMUB2 ENTPD6 CCDC163 RELB PLA2G4C SPHK1 MMP11 TFPT PCED1A PCDHGB7 GOLGA8B LYSET BLVRB NAIP
MANSC1 IRGQ WBP1 SH3BGRL3 YIPF2 ARL8A PRMT2IP ACVR1B TTC21A FYCO1 NAPSA FYN ATP6V0D1 DLEC1 TRIM38 DYNC2LI1 KHNYN SLC52A2 CC2D1B ATP6V1C1 CORO7-PAM16 PHTF1 TPRA1 HEMK1 DNAJB1
STAT2 SLC39A7 CDRT4 PLEKHM1 SLPI FRMD8 DTX2 FOSB SLC10A6 VRK3 BLOC1S4 GNS SAT2 OSBPL2 RRAGC HSD17B11 LRP6 ASB7 SNRK TNFRSF21 SEPHS2 ARPC1B SPRYD3 ZMYND8 PRRC2B
SLC2A3 ENTHD1 DNASE2 PCSK9 APOL1 C8B SUMF1 TSPYL2 TRMT112 BRD3OS LRRC20 TBC1D17 ADRA2C CNIH3 ORAI2 OSBPL10 RAB5C GABARAPL1 RAB26 CTSL ARF5 NR2C2 HDAC5 FBLN2 CLN8
CERT1 UBR4 HSDL1 SLC9D1 CYB561 C9orf72 GRINA NECAB3 PRR13 DERL1 BORCS6 TK2 JADE2 PTGES2 MANBA WDR81 SLC17A5 TANGO2 SLC6A8 SLC2A10 ARHGEF11 SLC8B1 MAGED1 PACS2 MEIS3
GAB2 TPRG1L VAT1 MOAP1 PEF1 SLC48A1 MAP2K7 LOC112694756 AMFR ATXN1L SFTPA2 OCLN TOX4 CHMP2A BCR PGAP6 YIPF4 SLC38A7 PDP2 PPM1M GPR108 SLC35B2 PSENEN BCL11B IFT140
ELL3 GNPTG ACBD3 EFEMP2 PRICKLE3 SLC39A13 FKBP11 CTSA RNASEK OPN1SW MNT SZT2 CLIC1 EDEM1 B3GAT3 SERINC3 NICN1 VAC14 SNAPC5 PLCD1 SNTB1 CHMP1B GPR37 DSCAM ECM1
GBA1 OSER1 HMGCS1 ECH1 FBXO42 AP5S1 CDK9 MEN1 GPRC5C RTN2 KLHL18 BCL7A MAFF B3GNT9 ACLY IGFBP2 WDR37 TMBIM1 CLN3 TMEM87A SLC38A2 AP4M1 IRF3 AKT1S1 BPIFB2
CNPY3 GRIA1 ATP6AP2 PINK1 ENTREP2 CLCN7 SKIC2 MAP1LC3A TYRO3 ZFP36 BTN3A2 TBC1D25 PTPRE MOK APOC3 ZNF774 FKBP2 SEMA4C RNF187 KLHL38 YPEL5 MTMR3 WBP2 NUCB2 ACY1
SNX11 BCAS3 WLS ARHGAP24 TMEM150A RORA ZDHHC7 CLDN12 FADS2 TVP23B PDXK ICAM1 ZBTB7B INSIG1 ZNF217 BCL2L11 CDH5 PNRC1 TRIM56 COL23A1 PTOV1 SH3BP5L ARMC9 SETD7 AVPI1
DAZAP2 ACOT8 TBC1D13 ACR CREB3L4 DNAJB2 GRN TNS2 RGL2 RIC8A RAB1B SQLE NAGLU ADM2 TSC22D4 DNAL4 SDF2 MBD6 DPM2 MMP17 ACSF3 SREBF1 SHC2 ARHGEF3 LGALS9C
LYG2 FLII STARD3 CELSR3 PRDX5 NUCB1 MARVELD1 PGGHG COPE NACAD KLC4 TP53INP2 SLC12A6 MAST2 DUSP14 LARP6 PPP1R3F APOD NATD1 PIGO ALG2 HSD17B14 CTDP1 TMEM63B FLYWCH1
ADIPOR1 ZSWIM8 CLIP2 ATF6B ATOSB SMIM29 TXLNA CYB5R1 ZDHHC5 ATP13A1 ARSA P2RX4 HCN3 EPB41 MICA RING1 TICAM1 MYG1 FICD PIM3 ITPRIP WDR6 TGFBR3 SLC35C1 RAB11FIP4
GTF2IRD2B UAP1L1 FBXO10 B4GALT5 COPG1 IQCE SEL1L3 TLR1 NIT1 IDI1 TAPBPL WIPI2 OBSCN CD99L2 ITPKC HOMEZ ARID5B GNAI2 KLHL21 SLC30A7 ZNF783 DTX3 SLC16A13 RETREG2 JOSD1
RNF13 CRTC2 HOXB5 FOXO4 PSAT1 SLC36A1 RAB31 HSF1 MAP3K9 YIPF1 DNAJC16 ATF3 MYL5 BAX MEF2D TXNDC11 GPR153 MXI1 KLF4 PLEKHG4 OLFM1 DNAJB12 SERF2 SND1 CHORDC1
MGLL ADAM17 C22orf23 MUSK PLEKHH3 GLMP SH3PXD2A SCAMP3 UBE2Z PTPRK SLC35A2 MOB3A CABLES1 ARHGAP25 ABCB9 LBHD1 SRXN1 OTUD1 CHPF2 ACD DVL2 PHYH CRELD2 TMEM8B TMEM54
ADPRM CSTB MATN2 PDPR VDAC2 KATNIP MMP24OS PLEKHM3 DBNL MBOAT7 GPR107 CORO1B BHLHE40 GMPPA SQSTM1 NAMPT VGLL4 KAT6B GMPPB ARHGAP12 ADGRG1 CCDC9 TBC1D22A FAM53C MAP4K2
IFIT2 TMEM167A MLST8 IRS2 STX5 SERINC1 SLC1A7 TXNDC15 GAA DNAAF9 TECR SLC4A11 BAZ2A TAMALIN RILPL2 BACH2 SRGAP1 ATP6V0A1 PRKD2 SLC27A1 FOXO3 SUPT5H FGF10 DUSP16 TNIP2
SMUG1 UPK1A ATG13 ATG4B AKR1A1 FAM91A1 HOMER3 COPZ2 RUSF1 GMPR2 ZNF691 EXTL3 BHLHA15 STK10 TBC1D4 MMP28 TRANK1 ZNF324B OS9 SLC2A12 CCSER2 TMEM219 RAB22A EGFL7 ZNF212
TMEM184B ORAI3 KEAP1 ATP6V0D2 SYT14 NMRAL1 PDCL YIPF3 STING1 KLF11 LYPLA2 BAG6 LGR6 ARAP1 AMMECR1L GALK2 HIP1R TRAPPC12 TMEM127 NEU3 MAGED2 ERN1 ZNFX1 NPC1 PI4K2A
GARRE1 TCP11L2 PLXNA2 CTSF TRIB3 BBC3 USP36 BRIP1 ACHE SPATA20 MAPK11 DUSP10 CAMTA2 THEMIS2 DRC9 WIPI1 SLC46A1 CLIP3 SAMD4B PROB1 BCAR3 FKBP8 WDTC1 HYAL2 PMM2
SELENOS PGAP3 TMEM214 NR1H2 LGMN WASHC2C FCHSD1 ZBTB38 PLEKHG6 FOXL1 VPS41 HTR7 FGFBP2 ALKBH5 VPS39 IP6K1 HMGCR LINGO1 BSDC1 TBL2 GOLGA3 ATF4 SLC33A1 CC2D2A OSBP
TM9SF1 CLCNKA SIPA1L3 ALG12 CADPS CUL7 SCAMP2 CLDN15 EIF3CL TMED9 TMEM154 ELF3 ZSCAN18 PLXNA3 TM9SF4 ZFYVE27 TBC1D19 ZBED3 CD63 TACC2 CTSD GPR158 TMED10 RNF44 TSC22D3
CASP5 PPM1K NCKAP5L SYVN1 FNDC4 PLPP3 YIF1A PBXIP1 SORCS1 USP54 RBP3 ATP6AP1 MFSD1 SACK1G TMEM59 GET3 MCRIP1 DHRS7 CYFIP1 RNF157 SLC45A4 KDM6B PLD2 PSKH1 SV2A
ORMDL3 OCEL1 SOS2 ZNF317 DEPTOR KCTD2 SUSD6 SPIRE1 GALNS YPEL3 SEC24D MAPK8IP1 SWT1 TMEM140 MTX1 GCLC SARAF PLEKHM2 NEK9 EEIG1 MARCHF9 KCNH8 ZNF2 GPATCH3 ULK3
LAMTOR4 HACL2 CIC DTNB PDE4DIP CDIPT HMGXB3 IFI35 FLCN SHISA4 MAX CD81 TMEM101 TMEM260 MAGIX RTN4RL1 TMEM51 YKT6 CD2BP2 CCDC40 GNPDA1 SLC26A11 GORASP2 ERP29 NOL3
SIPA1L1 ATP6V1F NPC2 ANKS1A BET1L BTN2A1 MOGS TRIM2 AK1 SCAMP4 PSEN1 LRRC8A IGIP NPAS2 SLC50A1 MRNIP ING4 MAGI1 P4HB EFHD1 ZFYVE1 QPCTL SLC35E1 TCN2 KBTBD4
KLHL24 HMOX1 UBAC2 HM13 LDB2 PLA1A NFE2L1 PIP5K1C TMEM208 RNF113A NAGK STAT6 SLC39A11 MSTO1 FLRT3 LRP10 TRAF4 BCL6 INPP5F U2AF1L4 DUSP3 GPAT4 PFKFB3 CELSR2 EEF1AKMT3
DVL3 EIF2AK3 NCKIPSD TMEM63A IL23A ULK1 INPPL1 LENG9 RASD1 CYBRD1 PTPRD SNX9 ABHD4 FDPS TPD52L1 ARMCX6 FASN HSPA1A PFKFB2 NANOS3 TBC1D8 TCF25 ARHGAP9 DNAJC5 BSCL2
NECAP2 SNX33 VIPR2 FREM1 ZFYVE26 NAA60 C16orf54 RBCK1 RNF19B KIAA0319L PPFIA3 COPA HOOK2 ARFIP2 USP19 DCTN1 TRMT2A USP32 GID4 TMCC3 PCDHGA2 TMEM141 PRMT2 NOTCH4 SLC27A5
DHX58 SPIRE2 PIGQ ABR HS1BP3 FABP3 CST7 RIMS3 VPS13C PSMF1 TMEM248 SH2D3C SMCR8 LGALS3BP WDR45 GLDN RNMT MAP4K5 RBL1 CHD6 UBE2H TNFRSF1B ARMCX3 NUMA1 PKMYT1
COMMD5 STX3 TRAF7 GPANK1 LPIN1 GPNMB UBA7 TULP4 SLC38A12 KREMEN1 LINC02798 COMMD7 SCGB1D1 SLC26A6 MINDY1 ICAM5 IL17B ZNF740 GTF2IRD1 PLEKHH2 ABTB1 GTF3C1 HIP1 ATP6V0E1 SLC61A1
SPPL3 OVCA2 MGAT4B SPAG9 STAT5A ATG9A PTPRH RHOQ KIAA0513 GOLGA2 CPNE2 AZIN2 RGS14 NFKB2 PNPLA6 SYNM LIF MKRN1 NRSN2 TMED1 TRIM39 UBXN1 ATXN7L3 NUPR1 KLHL36
PELO SPSB1 ARRDC2 LZTS3 CTNS ST3GAL1 POLR2G FGF13 CCNB1IP1 COX14 ZBTB22 VPS18 ANXA7 MAF1 UBC AKT2 LLGL1 GGT7 MAST3 DOK1 NR4A3 CXCL2 RNFT1 PIP4P1 MAN1B1
DOLK CXCL8 RABGGTA SNX30 PGPEP1 WASHC2A RAB7A JUND HDHD3 KDSR LY96 EPC1 SLC66A1 AGPAT4 AP5Z1 SIRT2 ACP2 TGIF1 TP53BP1 PEX6 ANKRA2 TBC1D20 GSTT2B PLEKHF1 NBR1
DPH1 TNFRSF14 MVB12A ITM2C UBXN6 CIB2 DDR1 JMJD4 SRD5A3 KAZALD1 PDE8A ARFGAP1 LRRC37A3 PIGV FUOM PRAF2 TGM5 GCC1 GPR37L1 TOM1 USF2 KIF13B RSAD1 SCYL1 GTPBP2
SCD C20orf202 RXRB ZNF707 NBEA ZKSCAN1 AHR EHBP1L1 RETREG3 RABAC1 TCTA LRIG3 OSGIN1 SUPT6H MOB2 CHMP4B RNF185 ABHD6 DUSP4 EDEM2 ENTREP3 ENTPD4 BTBD19 HBP1 DHCR7
PTK7 UGCG AMDHD2 DEF8 GNL1 TSHZ3 USF3 PIGG PAPSS2 LDLR HADHB CNNM4 BEST1 ABHD2 MAFG PDXDC1 KLF3 FAM234A DENND1A MAP3K3 LMTK2 DPP7 DNAJB9 KCTD21 BRD4
TPD52L2 TMEM43 TNIP1 SWI5 PLEKHG1 ZNF687 SLC35H1 ZNHIT1 NAT9 TSC22D1 FBXL20 CACNB1 GRIPAP1 NCSTN RNF215 SMPD2 ATP6V1E1 FNIP2 TLE1 SEC24C GM2A TRAFD1 AP1AR RCAN2 JMY
CES2 C5AR1 SDCBP SLC15A4 SEC31A LINGO2 EMID1 BAG3 HEXA CSRP1 GFAP ORAI1 NSUN4 SEC61A1 ARSG ZBTB4 MINK1 SNRPN NR1D1 DHX32 MTHFR PTGS2 ITPRIPL2 TIMM10B OPTN
DHX40 NGRN TMEM35B PPP2R5B SHFL NLRP4 PHF1 IL1A PREB DHRS9 CALCOCO1 ELMO2 CHPF KIFC2 TANC2 STT3A CYBA CHST15 CELF6 ILRUN ZER1 CREB5 SLC38A1 BCL2L13 PMM1
THTPA POLD4 CYB561D2 FBXO38

Down-regulated or lower (1426):
SAP30, PTTG1, SMCHD1, PPP1R12A, RUMY3, SUGT1, MEMO1, NUDT21, CHAF1B, NDUFV2, GTF2H3, OSBPL5, PRPF19, MGME1, UBE2S, STRIP2, CCNK, ESD, TEAD4, TLNRD1, BICC1, TMPO, XRCC5, RNASEH2B, TUBA1C,
CDC23, THEM4, PRR11, CAND1, NUP54, DHX9, ACTR3, ZFC3H1, ANAPC4, LANCL1, FIP1L1, TXNDC17, CHML, IFT74, PDSS1, MRPS5, CHAMP1, MRPL11, H2AX, CDC27, HNMT, ITGB1BP1, CBX5, HIGD1A, DNMT1,
AASS, TEDDM1, GCSH, DEPDC1, GAR1, CHCHD3, RBM3, PHIP, IGFBP6, GPATCH11, RUMY4, POLA1, TERF1, SNRPA1, NEDD1, CGAS, RNASE7, CYCS, SRPK1, QSER1, VPS72, ZNF326, COMMD8, TUBB4B, KIF20B,
TFCP2, RPA3, BCL3, NUP37, SKP1, IPO7, ZFP30, DDIAS, VDAC3, TELO2, GEMIN6, LRRCC1, ERI1, CEP295, CDCA7L, PTBP1, ENAH, ZNF37A, TTK, CHUK, CKAP2L, CYB5R4, NTF3, SFXN1, NHP2,
PCDHB11, NDUFB3, PPIL1, PNN, PSIP1, NEMP1, RAD51, PCNA, VPS37A, VCF2, PPIG, RPS2, TENT4A, NFIB, FANCG, STIP1, ALX4, CAPZA2, MYO19, MOB4, SMARCE1, RCOR1, ZNF117, PPM1G, TOPBP1,
CDC20, CCDC25, HP1BP3, VKORC1L1, TMEM201, GSTCD, MBNL1, CEP57L1, KBTBD8, ZNF138, ANXA2, MCM6, MIOS, SYT15, TRMT44, LSM3, DDX18, PLP2, FDX1, RBM26, RBBP8, KATNA1, SPA17, RBX1, PM20D2,
CCL2, GBP1, ANKRD54, TFB2M, CEP63, MRPL24, ATAD2, SMC3, RNASEH2A, FRAS1, LRIG1, FSBP, FANCD2, BUB1, KIF23, PDGFB, LIN54, PHF14, FARSB, POC1A, BOLA3, ATAD2B, PRPF38B, PA2G4, BORA,
CDC123, RMI1, UPF3A, SLF1, MCTS1, GRID1, SUZ12, CTR9, DIS3L, SERTAD4, YY2, RBMX, RAB28, HSP90AB1, ARF6, CENPM, ARL17B, LUC7L2, PAWR, HMG20B, UTP23, MRPL42, HNRNPH1, HSPA8, NRF1,
PRKACB, RBM27, SNRPF, EIF3M, EIF4E, FBN2, GNB1, VDAC2, GSPT1, NUDT15, PAXIP1, GTSE1, ACRV1, ZNF273, TBCD, IFT81, NEIL3, MRPL32, PSMD6, PABPC4, PDF, MTRR, EDRF1, CCSAP, ZCCHC10,
OXCT1, BCKDHB, TRA2A, ATP5PB, ITPK1, PRPF40A, ARHGAP19, VDAC1, THUMPD3, ANAPC7, HELLS, CCDC138, SNX5, ERCC6L, PNPT1, PARPBP, HR, NOP58, LRIF1, CRY1, CCDC77, TCF19, ZRANB2, ATP2B3, GOT2,
YAE1, HMGB2, WDR5, DCLRE1B, TCP1, CIP2A, KIAA0586, HMGB3, MTPN, HNRNPUL1, ARHGEF26, MAGOHB, LPL, TBCA, MPHOSPH9, ATP5MC3, SRP9, DSCC1, PTGES3, PAK1IP1, NDUFA6, MRPL35, PTPN1, MBLAC2, RAB8A,
STK38, RUMY1, HUNK, HNRNPA1, SAAL1, HAUS2, SMC4, HNRNPDL, MCCC1, RNGTT, CNN3, PTMA, JPT1, BTN3A3, MYBL2, FBL, DIAPH1, C5, FAF1, TIMM21, GGCT, SRSF2, CDK1, HPRT1, ILF3,
APOBEC3B, MRPS9, KIF20A, C5orf34, PCM1, MZT2A, METAP2, NCAPG, CCT6A, PPP2R1B, OLA1, YBX1, USP14, SEPTIN7, TFAM, ZWINT, S100A2, NAV2, SUCLG2, SPC25, TAGLN2, CTDSPL2, MLH1, ZNF207, MRE11,
NXT2, WTAP, MRAS, RPS15, ILKAP, AP3M1, LLPH, ZNF121, RFWD3, RPL41, SUCLA2, FAM199X, USP15, LRRC40, MYL12B, EIF5B, H2AZ2, FAM120A, DBR1, C3orf52, GGNBP2, CDCA3, PRIM1, RHEB, ZBTB18,
CCDC169, NDUFAB1, KTN1, COX7A2, ZC3H14, PPP1R13L, RXYLT1, FRMD3, NR2F6, PPP4R3A, FKBP4, ASF1B, NONO, TMEM128, CWC15, RSU1, VCL, LGALS1, RAB14, CEP43, CEP55, POLD3, RTRAF, MRPL37, RABL6,
EPS8, FOXG1, CSTF3, UBTF, BRIP1, CASP2, KHDRBS1, ZNF724, PKN3, MTERF3, DHODH, DHX15, VPS45, TIMM9, MTIF2, MPHOSPH10, TRAPPC11, BRCA1, PPIP5K2, FANCL, VPS29, TRIM33, CCT5, SLC25A5, MYO1B,
MAP7D3, TAF1D, CENPV, LIMA1, PRIMPOL, TMX2, DPF1, POLE2, FAM111B, ZBED11, CCT2, C11orf58, SLC25A3, WDR62, APIP, TOMM70, CALM3, H3-3B, RBM25, ST3GAL5, HAT1, VBP1, WDR76, CDK6, TXNL4A,
CDK5RAP2, HNRNPLL, BOLA2-SMG1P6, ITPR2, AFG2A, HYI, NOM1, SLC22A16, SNRPA, ITGB3BP, MRPS18C, TSLIG3B, ANAPC15, MNS1, ALG10B, ZNF430, NUSAP1, NEK2, ZNF124, DAZAP1, ZNF92, DTL, C1QBP, ZNF678, ERCC2,
TMEM64, CKAP5, ZCCHC4, YWHAE, TPX2, SNRPD3, PNRC2, CUL5, TMX3, ODF2, MYLK2, CALN1, DYNC1I2, IMMT, UTP20, PDCD5, KNL1, ZNF675, CKS2, GINS3, TAF4, GLMN, TIMCC, MTA2, CACYBP,
FAIM, PDE7A, GALNT15, PPP2R2D, HMGB1, ZNF595, SYNCRIP, SRSF7, CDCA8, ETAA1, ESCO2, TOMM5, RPL10A, CNN2, LDLR, RMDN1, FNBP1L, NME1, ZMIZ1, PSMD12, TUBGCP4, MSH6, CCDC15, POLR1A, DPY19L1,
SACK1D, NFYB, OPN3, NASP, ZNHIT6, CENPL, DICER1, STX2, MKI67, DDHD1, SF3A3, PARP1, CENPH, DDX39B, UBE2I, NOL7, MYL6, ATP5MG, GNG10, SLC25A43, DIMT1, ZNF43, BRI3BP, COPS3, NDC1,
KLHL23, TOMM20, FAM110A, RAB8B, HLTF, MXD3, HNRNPA2B1, GLRB, AFG3L2, VANGL1, POC5, SUCLG1, LCORL, SENP6, MMS22L, HNRNPAB, DENR, FAM204A, SLC4A1AP, UBE3A, CEP192, DCXR, TRNT1, LMNB1, EIF2S1,
BARD1, HMMR, SNRPE, MRPL40, CNTLN, HOMER1, UBR3, PSMG2, GPATCH4, AURKB, FAABTP, CEP78, PNISR, NIFK, NSA2, CUL4A, PRELID3B, RPS6KB1, RPL14, AASDHPPT, DCTPP1, PALB2, KIAA2013, NMT2, DDX54,
SREK1IP1, CENPO, DTD2, BLM, CDT1, ATXN10, SPAG5, RFC2, SMARCD1, HMX1, SUV39H1, TRMU, TACC3, ZNF362, XRN2, ZNF736, NDUFV3, LYAR, MCM5, PRPF8, PLXNA4, EWSR1, AHSA1, RPS26, OR10A3,
CPSF3, SUPT16H, PPP1CC, RRAD, CCDC86, PLK4, ARHGEF10, MCM4, KHSRP, AKAP5, DCLRE1C, UBE2D2, C12orf57, PFN1, TROAP, EIF1AX, HEATR3, PPP4R3B, CIBAR1, ZNF480, MIS18A, CAP1, GXYLT1, LAS1L, RCC1,
NOL11, INCENP, NT5DC4, BUB3, ZNF718, XRCC6, PLGRKT, UBE2C, KNTC1, BRCA2, OBI1, MELK, BNC2, CENPI, FIGNL1, CDCA5, CDC25C, CEP20, VIM, DCLRE1A, ARL4A, C18orf54, NUP85, NHLRC2, IFRD2,
NAE1, HNRNPA0, UBP1, NIPSNAP2, ATAD3A, NUP58, IFT25, ZNF680, ASPM, PARK7, RARA, ZNF749, ZNF569, TUBGCP3, SEH1L, SLC16A10, CENPX, FASTKD3, PDGFD, NOP16, LYPD1, FSAF1, TMEM106C, CAPN2, DNAJC9,
HSPD1, SNRPB, SHCBP1, EZR, TMEM65, CHAC2, PIK3R3, NDUFA9, FAR1, NDUFAF4, HMGN3, TSPAN2, PFKFB1, PI4K2B, TMEM14B, DMRTA2, ARHGAP11A, MYBL1, PUM3, TRIM24, POLH, HIF1A, COX5A, CENPA, PYDC1,
ZNF778, SRSF10, HNRNPU, CCT7, ARL6IP1, U2AF1, KIF2A, SSRP1, MRPS22, KNSTRN, MNDA, PRP4K, JAG2, BRD7, RPL22, TUBB, AMOTL1, FOXM1, TCOF1, UCHL5, NCAPD2, GDI2, DDX50, NETO2, PIGU,
TOP2A, PPIH, SRSF1, NEMF, CCNB1, MND1, PORCN, FAM216A, NDUFC1, GULP1, TRMT13, COL18A1, RUNX3, KATNBL1, GUF1, NUP133, ARMC1, E2F2, POGLUT3, NLN, NXPH2, PPM1B, CHEK1, RUVBL1, C4orf46,
HNRNPA1L3, RWDD1, RANBP1, NEURL1B, CEP85, PSMC3, TUBA1B, RAN, PCBD2, RPS25, SMTN, ITSN1, THRAP3, CDCA7, DNAJC15, CEP120, TIPIN, LIN9, ZFHX4, SRRM1, RBL1, ZNF367, KIF24, TARDBP, PRPF38A,
DYNLT2B, ACYP1, SFPQ, HAUS6, RFC5, MB21D2, MCM7, PRKDC, CCAR1, SERBP1, RCHY1, STARD7, PSMD5, XRCC2, POLR1B, C17orf75, THAP12, NUP107, ZNF682, HIRIP3, PDCL3, HSPA4L, PYGM, UHRF1, MTMR12,
SSB, BUB1B, PTCD3, NPM1, FRG1, GNAI3, AFG1L, ALYREF, THOC1, FBXO45, SNRPB2, MACROH2A1, SLC25A21, TCERG1, RAD51AP1, CHD1L, TICRR, DARS1, TFAP2A, CLASP2, RIOX2, TRUB1, ZNF721, RPSA2, BRIX1,
EXOSC8, MPHOSPH6, NVL, FIGN, RBM14-RBM4, MEX3D, SRRT, CCDC18, MSH2, CUL4B, NUCKS1, FKBP3, MTBP, PAICS, ACBD7, RNF126, FAM111A, MRPL19, EFEMP1, FAM76B, PDE12, DNAJC8, CLSPN, TPM1, MZT1,
HPSE, E2F8, GPR39, CENPW, CCNJ, STMP1, OIP5, ARPC3, SPC24, RAD54B, POTEF, FANCM, TLK2, DCAF15, RAB27A, RECK, PWP1, DYNLL1, CASP3, NOPCHAP1, DHFR, APPL1, CCDC150, NUP98, RRM1,
PBRM1, ANLN, ZNF440, TPM3, PRMT6, MRPL3, KIF18B, NCKAP1, SCCPDH, SUN2, SIVA1, PSRC1, SKA3, NCAPH, CSE1L, DEPDC1B, NSD2, ZNF66, CPAP, CENPF, ITGAE, CCNF, CEP152, TPR, KIFC1,
UQCRC2, MICU2, IARS2, TIAL1, KPNA4, TRIM59, KIF11, RAD18, RPL21, CENPU, TRMT10C, ZNF69, PCF11, CDC73, GINS1, PPIA, MIS18BP1, RBM28, DBF4, DHDDS, FASTKD2, CCNB2, CENPP, NT5C3A, UBE2T,
ZNF100, CNIH4, HNRNPD, SPDL1, RTKN2, HAUS1, TRAP1, H3C7, GEMIN5, SUB1, KIF4A, POLE3, PUS7, SNRPD2, ZGRF1, PDZRN4, FBXO5, PPP2CA, ARMC8, RBM8A, TEX30, THOC7, RWDD4, ANP32B, IMPDH2,
KANSL1, PABPN1, NOC3L, POLA2, AKIRIN2, RACGAP1, PDLIM5, AGPS, POLE, ANP32E, RPE, CAPZA1, MCM8, PSMD1, MRPS24, RNPS1, ICE2, ATG3, DCPS, HMGN1, LMNA, DNAJC5, HSPE1, CDKN3, PRKRA,
PRKAR2A, HNRNPM, RRP1B, SDHB, PSMA1, ILF2, TRMT6, DOT1L, FAM133B, MED12, BZW2, CKAP2, NDUFS6, CEP57, FER, CBX3, ELL2, ZNF714, TMA7, MYOF, BRCC3, RPLP2, RCAN2, KDM1A, FUS,
PPA1, TMEM237, NAA15, NAT10, RBM10, MRPL18, HJURP, ZMYM1, KPNA2, EXO1, MTFR2, CEP135, UBXN2A, RPSA, ENC1, TIMELESS, ZNF22, SAFB2, CMC1, VRK1, DNM1L, SLIRP, ADSL, SAPCD2, ZNF519,
HMGN2, HADH, SACM1L, HNRNPA3, CEP97, EXOG, FUNDC1, PHF6, CDK7, ELAC2, USP1, FUNDC2, RBFOX2, BRD9, SKA2, CCP110, SASS6, DONSON, MSRB3, DCK, RAD21, GLO1, TACC1, HS3ST3A1, PMPCB,
ACOT7, EBNA1BP2, PDLIM1, ZWILCH, HTATSF1, ANAPC1, CDCA2, PTTG1IP, CD320, METAP1, PRKAG2, MCUB, PLK1, VAPA, NCOR2, EMC8, AQR, MZT2B, NDUFS1, SPAAR, TOMM40, RPS8, CHD1, HNRNPK, GLRX3,
COPS6, GNL3, LRR1, GNG12, ACTG1, SF3A2, MDFIC, ZNF530, UBAC1, KIF14, EIF2B3, SKA1, RSRC2, HDAC2, HSP90AA1, REPS1, NUP35, EIF4H, SHMT1, EXOSC10, NRAS, DDX39A, E2F1, ELOC, HEATR1,
KLF10, TUBB6, PSMC6, ASCC3, XRCC3, XPO1, MED30, MAD2L1, ICMT, DIAPH3, S100A10, SGO2, MAPRE1, STMN1, DZIP3, ERC2, DCAF13, NUF2, MOGAT2, POLR1F, TDP1, SCAF11, HNRNPR, L2HGDH, MTHFD1,
CEBPA, PRPF4, DCTN3, HAUS8, DRC8, FPGT, PPP1R8, HDGF, KIF15, CCNE2, CDCA4, ZMYND11, NUDT7, DTYMK, ZNF738, DNA2, NAP1L4, NDUFAF5, TAF15, ARTN, SSBP1, RRM2, CYRIB, KIF22, ADAT2,
CUL1, WDHD1, ZNF431, TRA2B, RNF141, RAB33B, AMOTL2, RPS24, NUDC, RRS1, PITRM1, TRIT1, EXOSC2, FBXO43, TOP2B, DARS2, FARP2, FIRRM, CCDC50, SPIN4, TFDP1, HAUS3, PPIF, IPO5, MED14,
SVIP, DNAJA2, ZNF83, RANBP6, SET, TBC1D31, UTP4, GPSM2, CDC7, RFC4, UACA, TUBG1, PRC1, UXT, FGD2, LTV1, RAB4A, SMARCA4, SBDS, LSM5, ESPL1, KAZN, CENPC, RAD54L, THOP1,
MRPL47, POLR3K, ELAVL1, PIF1, RPL35, VTA1, DUT, PBK, PHF20L1, RAB10, GNG5, UBE2A, GRSF1, RECQL4, CPSF6, DEK, NCAPG2, COX20, SGO1, S100A9, WDR27, ZBED4, URB2, ZNF254, RBPMS,
YTHDC1, ZBTB33, SNAPC1, EXOSC9, BIRC5, ABCD3, MRS2, PUS7L, KPNB1, NDUFB4, TAF9B, C9orf40, RPF1, NKX2-2, ZW10, PCMT1, EIF4G2, CGGBP1, EDIL3, CCNA2, TTF2, TONSL, GPALPP1, EED, TMPRSS4,
CSTF2, SLC22A31, UTP15, SETD9, FEM1C, SLC25A15, DHX29, NGLY1, PKN2, TEDC2, SUMO2, PDCD2, MRPL1, TYMS, TRIP13, PMEPA1, FUBP1, SNRNP70, LONP1, CHTF18, NCBP1, SLBP, TAF5, METTL3, PCLAF,
CDKN2C, CDC45, SULF2, EIF3A, GTF2F2, HNRNPUL2, PTDSS1, YEATS4, BCAM, HNRNPL, USP12, COQ2, RFX3, RBM17, CENPN, RHOA, FBLN5, RFC3, POLK, FANCI, NOP56, GTF2A1, TK1, SEPHS1, NUP205,
ZNF730, CEP112, LMNB2, SMC6, CEBPZOS, KRR1, UBE2K, UNG, CALM1, PIMREG, PHF10, ABCB10, RNASE1, CENPE, ARGLU1, HNRNPC, APOBEC3D, CCDC88A, ATAD5, AP3S1, CARS2, PRIM2, GEN1, LRPPRC, TFAP2C,
SPNS1, NUDCD2, TUBGCP5, AK1, GINS2, ZNF107, WDR1, MSL2, EZH2, PPP2R5E, SLC35D1, RBBP7, EFCAB11, TRMT1L, NSMCE4A, HNRNPH3, LUC7L3, VARS1, LUC7L, CDKN2D, ZC3H13, PKMYT1, SMARCA5, NRGN, NUP50,
PRDX3, BAZ1B, RPL22L1, LSM14A, GTF3A, LBR, SOX11, SRSF3, GXYLT2, HYCC2, NDC80, CTPS1, TERT, NUP188, COPS2, BCLAF1, DHTKD1, SMC1A, SARNP, MRPS30, TPM4, IQGAP3, CTNNAL1, SLC2A4RG, YWHAQ,
UGP2, API5, G3BP1, MCM3, C5orf46, YWHAH, NUP155, ATP5F1C, ECT2, RPL39, DDAH1, PHF19, AHCTF1, STIL, SNRPG, CCT8, PCNP, CHAF1A, CNTRL, MYL12A, ADTRP, MRPL9, LSM4, KIF5C, NIPSNAP3A,
NCAPD3, TTL, UBE2N, ORC3, FAM20C, IAH1, WDR36, CCND3, AURKA, TAF1B, ZRANB3, OR2AG1, ZNF705A, NPR2, C21orf58, DLGAP5, RNF138, MCM10, ABCE1, MYCBP, LACTB, TIPE1, CKS1B, ZNF85, PHB1,
MRPL13

Gene set: GSE111247 2 V 8 TEMOZOLOMIDE HUMAN
Study: GSE111247
